Gene set: skin squamous cell carcinoma DOID-3151 human GSE45164 sample 657
Species: Homo sapiens
Database: Enrichr library Disease Perturbations from GEO
Study: GSE45164
Set type: genes differentially expressed in disease samples or models against controls
Resource: http://www.ncbi.nlm.nih.gov/geo/

Up-regulated or higher (305):
SPAG1, SLC38A1, MMP1, DONSON, TKTL1, NUS1P3, POLE2, ABCA12, SMC4, SH3TC1, S100A9, IGK, CLEC7A, IGHA2, SPRR1A, KLF7, AKR1C2, SNAPC1, CCL20, UPP1, TSPY4, AGPS, CEP55, KRT6B, UGCG,
BAZ1A, DSG1, IGLV1-44, PITX1, PLAU, BCL2A1, CXCL10, COL4A1, HDAC1, PI3, IFNGR1, NMU, ERO1A, ADGRG6, TCN1, CSNK1A1, PRSS3, NRIP1, EPB41L3, NDC1, AKR1B10, IGLC7, RSAD2, CMAS, ARPC1A,
COL17A1, ZIC1, KIF14, NMD3, TDO2, IGLJ3, CXCL9, FABP5, PTHLH, KIF4A, BLOC1S5, SAMD9, H2BC12, OAS3, H2BC9, CSRP2, YWHAZ, KYNU, TAF12, MREG, CXCL6, CXCL8, VNN3P, APOBEC3A, LY6D,
IGLV2-11, CTSC, LAMA3, SLC2A1, LOC100133862, ACTR2, PIK3CA, SERPINB4, HSPA2, IL19, MALT1, VNN1, CYAT1, PPIF, PPBP, FAT2, CD44, KRT13, GALNT7, HSPA4L, GNAI1, AMMECR1, MLIP, SST, OASL,
PTENP1, NEFH, NDC80, PLOD2, MZB1, CDA, IGLV2-23, ISG20, TPX2, IL7R, KCNK1, H2BC12L, VAMP3, SERPINB1, GSK3B, KRT24, TMEM40, ANKRD17, EGFL6, NPL, LAD1, IL36G, FCGR2A, BMAL2, GGH,
NLGN4X, ECT2, PNP, BST2, GPX3, MRPL13, TPD52L1, RGS20, ASPM, GLIPR1, LYN, MAGEA3, ITGA6, UCHL3, CA2, PTPRC, ANXA1, PBK, SPRR2C, SLC16A1, DEFB4A, FGFBP1, FCGR3B, EHF, RAN,
ZWILCH, PDCD5, HPSE, C6orf62, IFI27, ERAP2, PEX13, AIDA, DLGAP5, CA12, SYNGR3, ERGIC2, LCN2, CRABP2, TFDP1, IGKV1OR2-108, MELK, ATP10D, DSC2, S100A12, TUBB2A, NAA35, TNFRSF21, TMPRSS11D, CHST11,
MMP3, TGM1, CENPE, MALL, TUBB6, MCUB, CCNE1, SQOR, WASHC4, ODC1, MAN2A1, SPRR3, IGHV4-31, MMP10, JCHAIN, NDRG4, PALS2, NELL2, CDKN2A, CYB5R4, PALS1, IGHG3, SOD2, KLK6, SERPINB2,
CLDND1, IGKV4-1, HSPA5, HOXA9, ATP1B1, PLBD1, SYNE2, TMED2, TPBG, SRGN, CXCL13, ENO1, DENND1A, CCNE2, IGL, PPP2R5E, POU2AF1, CLCA2, GALNT6, HSPH1, BICD2, CDK1, NOD2, ALOX12B, ATP6V1G1,
RHCG, UBE2C, TMX1, LYPLA1, SERPINB3, BDKRB2, IGHG2, MPZL2, MRPS15, TNFAIP6, CDC20, SPRR2B, DSG3, ISG15, ATAD2, KIF20A, PRC1, PBX3, NUP37, ARMC1, IMPA2, PYGL, HTATIP2, FCGR3A, YWHAH,
KIF23, TOP2A, OSTF1, IGLL3P, TMEM165, AVEN, IGHV3-48, TBL1XR1, ULBP2, ZNF185, KLK10, KHDC1L, KRT16, CD58, IGHV3-23, PRNP, CDC25B, DDX39A, NDUFS1, CSTB, SLPI, CEACAM6, CXCL1, SNAI2, FLRT3,
GNA15, IGKV1-5, ENAH, SERPINB13, SELENOT, RRM2, CENPU, LTF, CWH43, CDKN3, EREG, PDZK1IP1, IGKC, LOC652493, MYC, CCNB1, H2AC19, CCNA2, RIT1, MAGEA6, TRIP13, CDK7, KIF11, IGKV3D-15, IL24,
NAA15, CDC50B, FKBP5, AIM2, HMOX1

Down-regulated or lower (295):
CNN1, FNBP1L, TGFB1I1, VPS51, CSRP1, FGF13, HLA-DQB2, SELENOP, TFAP2B, SEMA5A, ITM2A, SPON2, SIK1, ISLR, NMNAT2, DPP6, MCF2L, EFS, CHCHD7, ACP6, CYP4F8, GPC4, COL21A1, CSPG4, ADAMTS3,
LHX2, P2RY14, LMOD1, SCGB1D2, ACOT2, NOP53, DGCR6L, ALOX15B, CHGA, SULT1E1, GLI1, CDH13, PTCH1, SOX9, AGTR1, ARHGEF40, LGR4, EPHB6, MYL9, MLLT11, PDZRN3, CHRDL1, CYP27A1, LOXL1, MGP,
EIF3L, NUAK1, KRT75, ELOVL4, KRT2, DACT1, CFD, EDAR, LIMS2, GOLGA6L5P, EFEMP1, TNMD, SDC2, CFH, LY75, ERBB2, CXCL14, MAGEH1, DMD, GSTM2, PELI2, BMPR1A, TSC22D1, ADIPOQ, FAXDC2,
TMSB15B, FADS2, TSHR, ARMCX2, LRIG1, NLRP1, ID4, LAMC3, EMP2, GSPT2, NYNRIN, NPY1R, C14orf132, GABARAPL3, LMO3, DIXDC1, CCL27, SOX11, PTGER4, FADS1, TBC1D16, APOD, C1orf115, BAMBI, CD1C,
SELENBP1, HSD3B1, RARRES2, F2R, EGR3, CTAG1A, ITGBL1, CERS4, PCDH8, TSPYL5, BHLHE41, CGA, EPCAM, TCF7L1, HAO2, NAP1L3, ATF3, FA2H, ACTG2, C1QTNF1, HLA-F-AS1, TAGLN, TNXA, LGR5, GEM,
DPYSL2, SERPING1, TSPYL2, ABI3BP, FRZB, CYBRD1, KRT15, GAL, FHOD3, TGM3, FAM13A, SOX13, COL9A2, KRT35, DBN1, EMX2, CLU, CILP, HADH, MRTFB, CYP4B1, MFAP4, DAPK1, WLS, FILIP1L,
CRY2, CST6, SF3A2, ACADM, HLF, SORL1, PHGDH, FHL1, ALCAM, PALM, FBXL7, NTRK3, HLA-DRB3, DDAH1, SYT17, LRP4, FCER1A, IL11RA, PID1, COL4A5, AMY2B, ITIH5, ACSF2, MSMB, APOC1,
EGR2, CRAT, PDGFC, ENTREP1, DUSP2, NR4A2, KRT85, ECM2, PAMR1, COL18A1, NDN, FOSB, S100A4, FBLN1, ANOS1, GHR, APMAP, FAR2, PIP, SIDT2, RTL10, CEBPA, ADGRL3, CHI3L1, TLE2,
NR4A1, ARMCX6, TSPAN7, CHPT1, SOSTDC1, PLAG1, SCAP, CUX2, SRPX, RPL36, UCP2, FZD7, ALK, INHBB, NINL, HSPB3, ADH1B, PRKX, HDAC5, UGT2A2, CES1, SLC46A3, ZSCAN18, ABCA8, BCAM,
CX3CL1, PLP1, PDGFRL, MYLK, EFEMP2, BNC2, SCGB2A2, GAS2, DPYSL3, TYRP1, FLRT2, FZD10, CIRBP, ZNF432, DKK2, FXYD6, MXRA7, FCGBP, PDZK1, EMID1, PDLIM2, ZNF329, ESRRG, HSD11B1, SETMAR,
CD207, LDOC1, SESN1, CHSY1, NFIB, SOBP, TCHH, BACH2, HSPA1A, PTCH2, FBLN2, OSR2, TMEM97, KCNS3, PDGFD, PDZD2, MEGF6, SALL2, SLC26A2, CCN1, BAP1, HR, PRAME, CD1A, TSPAN12,
RAMP1, TP53, TMSB15A, PXDC1, VIPR1, MXRA5, TRIL, XIST, CREB5, ASMTL, GATA3, ACSBG1, VTCN1, CHKB-CPT1B, NISCH, GULP1, TUBA1A, STMN2, DPT, CLIP2
